Gene set: Fulvestrant_SW 1088
Species: Homo sapiens
Database: Harmonizome dataset Tahoe Therapeutics Tahoe 100M Perturbation Atlas
Description: Fulvestrant perturbation in SW 1088 cell line (Tahoe Therapeutics)
Set type: drug perturbation
Association: gene-drug perturbation associations by differential expression of gene following drug perturbation
Measurement: gene expression by RNA-seq

Increased expression (100):
- COL6A3 (collagen type VI alpha 3 chain)
- TGFBI (transforming growth factor beta induced)
- ELL2 (elongation factor for RNA polymerase II 2)
- GFPT1 (glutamine--fructose-6-phosphate transaminase 1)
- SPARC (secreted protein acidic and cysteine rich)
- HYCC1 (hyccin PI4KA lipid kinase complex subunit 1)
- PTMA (prothymosin alpha)
- IGFBP3 (insulin like growth factor binding protein 3)
- B2M (beta-2-microglobulin)
- FMNL2 (formin like 2)
- TMEM158 (transmembrane protein 158)
- COL5A1 (collagen type V alpha 1 chain)
- TRIO (trio Rho guanine nucleotide exchange factor)
- PDIA4 (protein disulfide isomerase family A member 4)
- P4HA1 (prolyl 4-hydroxylase subunit alpha 1)
- MORF4L2 (mortality factor 4 like 2)
- COL6A1 (collagen type VI alpha 1 chain)
- LOXL2 (lysyl oxidase like 2)
- LAMB3 (laminin subunit beta 3)
- TTC3 (tetratricopeptide repeat domain 3)
- RABGEF1 (RAB guanine nucleotide exchange factor 1)
- ERO1A (endoplasmic reticulum oxidoreductase 1 alpha)
- AP3B1 (adaptor related protein complex 3 subunit beta 1)
- LAMB1 (laminin subunit beta 1)
- SND1 (staphylococcal nuclease and tudor domain containing 1)
- AKAP12 (A-kinase anchoring protein 12)
- CDH13 (cadherin 13)
- TENT5A (terminal nucleotidyltransferase 5A)
- MYOF (myoferlin)
- ANKIB1 (ankyrin repeat and IBR domain containing 1)
- HOOK2 (hook microtubule tethering protein 2)
- RAB6A (RAB6A, member RAS oncogene family)
- HLA-A (major histocompatibility complex, class I, A)
- NAV1 (neuron navigator 1)
- PTPN14 (protein tyrosine phosphatase non-receptor type 14)
- KMT2C (lysine methyltransferase 2C)
- HLA-B (major histocompatibility complex, class I, B)
- PRKCA (protein kinase C alpha)
- GOLGB1 (golgin B1)
- COG5 (component of oligomeric golgi complex 5)
- GARS1 (glycyl-tRNA synthetase 1)
- TOP2A (DNA topoisomerase II alpha)
- ERRFI1 (ERBB receptor feedback inhibitor 1)
- LPP (LIM domain containing preferred translocation partner in lipoma)
- FNIP1 (folliculin interacting protein 1)
- SLC2A1 (solute carrier family 2 member 1)
- BACE2 (beta-secretase 2)
- SPATS2L (spermatogenesis associated serine rich 2 like)
- MARCHF7 (membrane associated ring-CH-type finger 7)
- SEMA5A (semaphorin 5A)
- CLINT1 (clathrin interactor 1)
- HSPA9 (heat shock protein family A (Hsp70) member 9)
- ITGAV (integrin subunit alpha V)
- SUCO (SUN domain containing ossification factor)
- RSL1D1 (ribosomal L1 domain containing 1)
- AVL9 (AVL9 cell migration associated)
- BIRC3 (baculoviral IAP repeat containing 3)
- P4HA2 (prolyl 4-hydroxylase subunit alpha 2)
- NRXN3 (neurexin 3)
- MINDY2 (MINDY lysine 48 deubiquitinase 2)
- NDRG1 (N-myc downstream regulated 1)
- AKAP9 (A-kinase anchoring protein 9)
- TM4SF1 (transmembrane 4 L six family member 1)
- HILPDA (hypoxia inducible lipid droplet associated)
- SCAF11 (SR-related CTD associated factor 11)
- AGO3 (argonaute RISC catalytic component 3)
- IGFBP7 (insulin like growth factor binding protein 7)
- HSPA5 (heat shock protein family A (Hsp70) member 5)
- RAB1A (RAB1A, member RAS oncogene family)
- BDP1 (BDP1 general transcription factor IIIB subunit)
- UGCG (UDP-glucose ceramide glucosyltransferase)
- TMEM165 (transmembrane protein 165)
- NCOR1 (nuclear receptor corepressor 1)
- TMEM123 (transmembrane protein 123)
- FSCN1 (fascin actin-bundling protein 1)
- NAV2 (neuron navigator 2)
- PLAUR (plasminogen activator, urokinase receptor)
- SBF2 (SET binding factor 2)
- SKIC3 (SKI3 subunit of superkiller complex)
- AK1 (adenylate kinase 1)
- FRMD6 (FERM domain containing 6)
- NUCKS1 (nuclear casein kinase and cyclin dependent kinase substrate 1)
- FOSL1 (FOS like 1, AP-1 transcription factor subunit)
- COG6 (component of oligomeric golgi complex 6)
- NCOR2 (nuclear receptor corepressor 2)
- HP1BP3 (heterochromatin protein 1 binding protein 3)
- EIF1 (eukaryotic translation initiation factor 1)
- STAG2 (STAG2 cohesin complex component)
- HLA-E (major histocompatibility complex, class I, E)
- NUS1 (NUS1 dehydrodolichyl diphosphate synthase subunit)
- DPYSL2 (dihydropyrimidinase like 2)
- SSBP1 (single stranded DNA binding protein 1)
- ATP13A3 (ATPase 13A3)
- ARPC1B (actin related protein 2/3 complex subunit 1B)
- S100A6 (S100 calcium binding protein A6)
- RPS5 (ribosomal protein S5)
- FAM193B (family with sequence similarity 193 member B)
- MICAL3 (microtubule associated monooxygenase, calponin and LIM domain containing 3)
- SNX9 (sorting nexin 9)
- NPM1 (nucleophosmin 1)

Decreased expression (100):
MT2A, TMSB10, GAPDH, PHLDA1, VIM, ENO1, LDHA, GRB10, FN1, MAP4K4, TXNIP, EXT1, FNDC3B, CYP1B1, COL1A1, ANXA5, ZC3HAV1, HSP90AB1, AHNAK, FAM13A, SOD2, SERPINE1, CD44, NAMPT, BNIP3L,
PALM2AKAP2, B4GALT5, HS2ST1, SPAG9, JUN, ATXN1, MEF2A, ERC2, UBR5, CDK6, KANSL1, ECE1, AGAP1, HIPK2, ITGA3, CUL4B, PRKRIP1, WAC, SERINC3, STC2, ARRDC3, DNAJC5, ANKRD12, RIGI, NAP1L1,
EP300, SOS2, ATRX, ITGB1, PRRC2C, PSD3, RNF24, GNAQ, CAMSAP2, CAMTA1, ADM, CTNNB1, ATP2B4, DDX5, RERE, IPO7, FLNB, PIAS1, WAPL, SCRN1, FLNA, ASPH, TAX1BP1, ARF4, ARPC2,
PLOD2, RSAD2, CD99, ZNF207, CABIN1, ADNP, SLC20A1, PTPRJ, CAV1, AKT3, COL4A2, SEC23A, EIF4A1, PPFIBP1, DNAH11, RAB10, RPL37A, RLIM, SMAD2, SCD, LOX, SPRED1, COL1A2, ASCC3, LNPK
